Gene set: lidocaine-1999
Species: Homo sapiens
Database: Harmonizome dataset CMAP Signatures of Differentially Expressed Genes for Small Molecules
Set type: small molecule perturbation
Association: gene-small molecule associations by differential expression of gene following small molecule perturbation
Measurement: gene expression by microarray

Increased expression (98):
- ABCA11P (ATP binding cassette subfamily A member 11, pseudogene)
- ABI2 (abl interactor 2)
- ACAA2 (acetyl-CoA acyltransferase 2)
- ACP6 (acid phosphatase 6, lysophosphatidic)
- ADARB1 (adenosine deaminase RNA specific B1)
- AIPL1 (AIP like 1 HSP90 co-chaperone)
- AMN (amnion associated transmembrane protein)
- ARFIP1 (ARF interacting protein 1)
- ASAP1-IT1 (ASAP1 intronic transcript 1)
- ATAT1 (alpha tubulin acetyltransferase 1)
- BBIP1 (BBSome interacting protein 1)
- BCL7C (BAF chromatin remodeling complex subunit BCL7C)
- BMAL2 (basic helix-loop-helix ARNT like 2)
- BNIP1 (BCL2 interacting protein 1)
- CADM3 (cell adhesion molecule 3)
- CCNT1 (cyclin T1)
- CCT8 (chaperonin containing TCP1 subunit 8)
- CD37 (CD37 molecule)
- CDC42EP4 (CDC42 effector protein 4)
- CFAP74 (cilia and flagella associated protein 74)
- CHRNA6 (cholinergic receptor nicotinic alpha 6 subunit)
- CNMD (chondromodulin)
- CPA4 (carboxypeptidase A4)
- CYB561 (cytochrome b561)
- CYP2A6 (cytochrome P450 family 2 subfamily A member 6)
- DACH1 (dachshund family transcription factor 1)
- EPX (eosinophil peroxidase)
- ERG28 (ergosterol biosynthesis 28 homolog)
- ETV1 (ETS variant transcription factor 1)
- FAIM2 (Fas apoptotic inhibitory molecule 2)
- FCGR2C (Fc gamma receptor IIc (gene/pseudogene))
- GFOD2 (Gfo/Idh/MocA-like oxidoreductase domain containing 2)
- GHRHR (growth hormone releasing hormone receptor)
- H1-4 (H1.4 linker histone, cluster member)
- H2AX (H2A.X variant histone)
- HFE (homeostatic iron regulator)
- HNF1B (HNF1 homeobox B)
- IL22RA1 (interleukin 22 receptor subunit alpha 1)
- IL9R (interleukin 9 receptor)
- KCNN1 (potassium calcium-activated channel subfamily N member 1)
- KCNS1 (potassium voltage-gated channel modifier subfamily S member 1)
- KIF5A (kinesin family member 5A)
- KMT2A (lysine methyltransferase 2A)
- KRT38 (keratin 38)
- LOC647070
- LRCH4 (leucine rich repeats and calponin homology domain containing 4)
- LUZP1 (leucine zipper protein 1)
- MAP2K6 (mitogen-activated protein kinase kinase 6)
- MBIP (MAP3K12 binding inhibitory protein 1)
- MID2 (midline 2)
- MINDY1 (MINDY lysine 48 deubiquitinase 1)
- MYL10 (myosin light chain 10)
- NBL1 (NBL1, DAN family BMP antagonist)
- NF1 (neurofibromin 1)
- NOP16 (NOP16 nucleolar protein)
- NOS1 (nitric oxide synthase 1)
- NPFFR1 (neuropeptide FF receptor 1)
- NPM1 (nucleophosmin 1)
- NRGN (neurogranin)
- NTRK3 (neurotrophic receptor tyrosine kinase 3)
- OLFML2A (olfactomedin like 2A)
- OVGP1 (oviductal glycoprotein 1)
- PDK3 (pyruvate dehydrogenase kinase 3)
- PIK3IP1 (phosphoinositide-3-kinase interacting protein 1)
- PKN1 (protein kinase N1)
- POR (cytochrome p450 oxidoreductase)
- PRB1 (proline rich protein BstNI subfamily 1)
- PRKCH (protein kinase C eta)
- PSG7 (pregnancy specific beta-1-glycoprotein 7)
- PTGDS (prostaglandin D2 synthase)
- PTGES (prostaglandin E synthase)
- PTPA (protein phosphatase 2 phosphatase activator)
- RBCK1 (RANBP2-type and C3HC4-type zinc finger containing 1)
- RBM12B (RNA binding motif protein 12B)
- RGS16 (regulator of G protein signaling 16)
- RPL23AP32 (ribosomal protein L23a pseudogene 32)
- RPL37A (ribosomal protein L37a)
- RPS11 (ribosomal protein S11)
- RSF1 (remodeling and spacing factor 1)
- RUNDC3A (RUN domain containing 3A)
- SEC31B (SEC31 homolog B, COPII component)
- SLC23A2 (solute carrier family 23 member 2)
- SLC35C1 (solute carrier family 35 member C1)
- SMARCD1 (SWI/SNF related BAF chromatin remodeling complex subunit D1)
- SMPD1 (sphingomyelin phosphodiesterase 1)
- SRPK2 (SRSF protein kinase 2)
- STRN4 (striatin 4)
- SULT1B1 (sulfotransferase family 1B member 1)
- TAS2R1 (taste 2 receptor member 1)
- TMEM97 (transmembrane protein 97)
- TRMT1 (tRNA methyltransferase 1)
- VAC14 (VAC14 component of PIKFYVE complex)
- YLPM1 (YLP motif containing 1)
- ZCCHC24 (zinc finger CCHC-type containing 24)
- ZFTRAF1 (zinc finger TRAF-type and ring finger containing 1)
- ZKSCAN1 (zinc finger with KRAB and SCAN domains 1)
- ZMYND8 (zinc finger MYND-type containing 8)
- ZNF473 (zinc finger protein 473)

Decreased expression (98):
- APOC2 (apolipoprotein C2)
- CCDC9 (coiled-coil domain containing 9)
- YIPF1 (Yip1 domain family member 1)
- LRRK1 (leucine rich repeat kinase 1)
- BCL7B (BAF chromatin remodeling complex subunit BCL7B)
- MMACHC (metabolism of cobalamin associated C)
- MYO19 (myosin XIX)
- MT1HL1 (metallothionein 1H like 1)
- RNF144A (ring finger protein 144A)
- GBP2 (guanylate binding protein 2)
- ASB13 (ankyrin repeat and SOCS box containing 13)
- GPS1 (G protein pathway suppressor 1)
- APH1A (aph-1A gamma-secretase subunit)
- LYSET (lysosomal enzyme trafficking factor)
- DHX8 (DEAH-box helicase 8)
- PSME3IP1 (proteasome activator subunit 3 interacting protein 1)
- CDK5 (cyclin dependent kinase 5)
- NELFE (negative elongation factor complex member E)
- KPTN (kaptin, actin binding protein)
- SLC31A1 (solute carrier family 31 member 1)
- GMPPB (GDP-mannose pyrophosphorylase B)
- GLRX5 (glutaredoxin 5)
- RAB20 (RAB20, member RAS oncogene family)
- B3GNT1
- SLPI (secretory leukocyte peptidase inhibitor)
- U2AF1 (U2 small nuclear RNA auxiliary factor 1)
- NADSYN1 (NAD synthetase 1)
- RNF220 (ring finger protein 220)
- PYCR1 (pyrroline-5-carboxylate reductase 1)
- PLCG2 (phospholipase C gamma 2)
- SPRY1 (sprouty RTK signaling antagonist 1)
- NECAP2 (NECAP endocytosis associated 2)
- TOMM22 (translocase of outer mitochondrial membrane 22)
- TMEM184B (transmembrane protein 184B)
- PIEZO1 (piezo type mechanosensitive ion channel component 1 (Er blood group))
- PNRC1 (proline rich nuclear receptor coactivator 1)
- ASB6 (ankyrin repeat and SOCS box containing 6)
- YPEL5 (yippee like 5)
- CHST2 (carbohydrate sulfotransferase 2)
- MECR (mitochondrial trans-2-enoyl-CoA reductase)
- ITGAV (integrin subunit alpha V)
- SELP (selectin P)
- GBA1LP (glucosylceramidase beta 1 like, pseudogene)
- TRAIP (TRAF interacting protein)
- TMEM127 (transmembrane protein 127)
- BTNL3 (butyrophilin like 3)
- RAB4B (RAB4B, member RAS oncogene family)
- ANAPC1 (anaphase promoting complex subunit 1)
- WASHC5 (WASH complex subunit 5)
- PTBP2 (polypyrimidine tract binding protein 2)
- MRM3 (mitochondrial rRNA methyltransferase 3)
- CRY1 (cryptochrome circadian regulator 1)
- NABP2 (nucleic acid binding protein 2)
- LGALS3 (galectin 3)
- GSR (glutathione-disulfide reductase)
- CCL2 (C-C motif chemokine ligand 2)
- HIRA (histone cell cycle regulator)
- RRAGA (Ras related GTP binding A)
- GMEB1 (glucocorticoid modulatory element binding protein 1)
- GPATCH2 (G-patch domain containing 2)
- ZNF212 (zinc finger protein 212)
- PPP1CC (protein phosphatase 1 catalytic subunit gamma)
- TERT (telomerase reverse transcriptase)
- TMEM115 (transmembrane protein 115)
- C2orf42 (chromosome 2 open reading frame 42)
- NHEJ1 (non-homologous end joining factor 1)
- TAC3 (tachykinin precursor 3)
- USB1 (U6 snRNA biogenesis phosphodiesterase 1)
- C11ORF48
- FHL3 (four and a half LIM domains 3)
- ILKAP (ILK associated serine/threonine phosphatase)
- ARID3A (AT-rich interaction domain 3A)
- SSR3 (signal sequence receptor subunit 3)
- ZPR1 (ZPR1 zinc finger)
- CRIPT (CXXC repeat containing interactor of PDZ3 domain)
- KIFC1 (kinesin family member C1)
- LIAS (lipoic acid synthetase)
- SUPT3H (SPT3 homolog, SAGA and STAGA complex component)
- NUBP2 (NUBP iron-sulfur cluster assembly factor 2, cytosolic)
- MRPL28 (mitochondrial ribosomal protein L28)
- NOL12 (nucleolar protein 12)
- CHST5 (carbohydrate sulfotransferase 5)
- POGK (pogo transposable element derived with KRAB domain)
- SH3GL1 (SH3 domain containing GRB2 like 1, endophilin A2)
- CARD9 (caspase recruitment domain family member 9)
- KIZ (kizuna centrosomal protein)
- SKI (SKI proto-oncogene)
- PAK1IP1 (PAK1 interacting protein 1)
- IFI30 (IFI30 lysosomal thiol reductase)
- PISD (phosphatidylserine decarboxylase)
- PAFAH1B3 (platelet activating factor acetylhydrolase 1b catalytic subunit 3)
- KRI1 (KRI1 homolog)
- H2BC12L (H2B clustered histone 12 like)
- AGO1 (argonaute RISC component 1)
- RIOK2 (RIO kinase 2)
- ZNF432 (zinc finger protein 432)
- GMCL1 (germ cell-less 1, spermatogenesis associated)
- ATP5MC1 (ATP synthase membrane subunit c locus 1)
